Gene list: guanabenz-1544
Species: Homo sapiens
Database: Harmonizome dataset CMAP Signatures of Differentially Expressed Genes for Small Molecules
Set type: small molecule perturbation
Association: gene-small molecule associations by differential expression of gene following small molecule perturbation
Measurement: gene expression by microarray

Increased expression (98):
- ABO (ABO, alpha 1-3-N-acetylgalactosaminyltransferase and alpha 1-3-galactosyltransferase)
- ADAP2 (ArfGAP with dual PH domains 2)
- ADARB1 (adenosine deaminase RNA specific B1)
- AFDN (afadin, adherens junction formation factor)
- AHNAK2 (AHNAK nucleoprotein 2)
- ALDOB (aldolase, fructose-bisphosphate B)
- APOL6 (apolipoprotein L6)
- ARFGEF2 (ARF guanine nucleotide exchange factor 2)
- ARHGDIB (Rho GDP dissociation inhibitor beta)
- ARHGEF28 (Rho guanine nucleotide exchange factor 28)
- ARID3B (AT-rich interaction domain 3B)
- ARPIN (actin related protein 2/3 complex inhibitor)
- ARVCF (ARVCF delta catenin family member)
- ATP6V0A1 (ATPase H+ transporting V0 subunit a1)
- BTBD8 (BTB domain containing 8)
- C1QB (complement C1q B chain)
- CD48 (CD48 molecule)
- CDH6 (cadherin 6)
- CEND1 (cell cycle exit and neuronal differentiation 1)
- CEP290 (centrosomal protein 290)
- COL11A1 (collagen type XI alpha 1 chain)
- CREBBP (CREB binding lysine acetyltransferase)
- CRYBB2P1 (crystallin beta B2 pseudogene 1)
- CSF1 (colony stimulating factor 1)
- CUL4B (cullin 4B)
- CXCR4 (C-X-C motif chemokine receptor 4)
- CXXC4 (CXXC finger protein 4)
- CYP4F11 (cytochrome P450 family 4 subfamily F member 11)
- DEAF1 (DEAF1 transcription factor)
- DGCR2 (DiGeorge syndrome critical region gene 2)
- DNAJC6 (DnaJ heat shock protein family (Hsp40) member C6)
- DOCK5 (dedicator of cytokinesis 5)
- EIF4G2 (eukaryotic translation initiation factor 4 gamma 2)
- EPS8L1 (EPS8 signaling adaptor L1)
- ESR2 (estrogen receptor 2)
- FFAR2 (free fatty acid receptor 2)
- FOXG1 (forkhead box G1)
- GRM2 (glutamate metabotropic receptor 2)
- GSDMB (gasdermin B)
- H1-3 (H1.3 linker histone, cluster member)
- HEG1 (heart development protein with EGF like domains 1)
- HEXA (hexosaminidase subunit alpha)
- HIVEP3 (HIVEP zinc finger 3)
- IFNAR1 (interferon alpha and beta receptor subunit 1)
- IL5RA (interleukin 5 receptor subunit alpha)
- INKA2 (inka box actin regulator 2)
- ITGB3 (integrin subunit beta 3)
- ITPKB (inositol-trisphosphate 3-kinase B)
- KIFC3 (kinesin family member C3)
- LMO2 (LIM domain only 2)
- MAPRE2 (microtubule associated protein RP/EB family member 2)
- MARK4 (microtubule affinity regulating kinase 4)
- MFGE8 (milk fat globule EGF and factor V/VIII domain containing)
- MTA1 (metastasis associated 1)
- NDNF (neuron derived neurotrophic factor)
- NEDD4L (NEDD4 like E3 ubiquitin protein ligase)
- NFKBIL1 (NFKB inhibitor like 1)
- NR2E3 (nuclear receptor subfamily 2 group E member 3)
- NR4A1 (nuclear receptor subfamily 4 group A member 1)
- NRSN2 (neurensin 2)
- OTUB2 (OTU deubiquitinase, ubiquitin aldehyde binding 2)
- PADI1 (peptidyl arginine deiminase 1)
- PATJ (PATJ crumbs cell polarity complex component)
- PBX2 (PBX homeobox 2)
- PDE6B (phosphodiesterase 6B)
- PDLIM3 (PDZ and LIM domain 3)
- PEG10 (paternally expressed 10)
- PKNOX2 (PBX/knotted 1 homeobox 2)
- PLCD1 (phospholipase C delta 1)
- PLEKHF1 (pleckstrin homology and FYVE domain containing 1)
- PLK3 (polo like kinase 3)
- PLPPR2 (phospholipid phosphatase related 2)
- POFUT1 (protein O-fucosyltransferase 1)
- PRKD3 (protein kinase D3)
- PTPRS (protein tyrosine phosphatase receptor type S)
- RBPMS (RNA binding protein, mRNA processing factor)
- RIF1 (replication timing regulatory factor 1)
- SEC61A2 (SEC61 translocon subunit alpha 2)
- SEMA3F (semaphorin 3F)
- SFRP4 (secreted frizzled related protein 4)
- SLC49A3 (solute carrier family 49 member 3)
- SLCO2A1 (solute carrier organic anion transporter family member 2A1)
- SPAG4 (sperm associated antigen 4)
- SPAG8 (sperm associated antigen 8)
- SPTBN1 (spectrin beta, non-erythrocytic 1)
- STX1A (syntaxin 1A)
- SYMPK (symplekin scaffold protein)
- TCF4 (transcription factor 4)
- TENT5C (terminal nucleotidyltransferase 5C)
- TFAP4 (transcription factor AP-4)
- TGFB2 (transforming growth factor beta 2)
- TP53I11 (tumor protein p53 inducible protein 11)
- TUBA3C (tubulin alpha 3c)
- VCAN (versican)
- ZBTB43 (zinc finger and BTB domain containing 43)
- ZNF204P (zinc finger protein 204, pseudogene)
- ZNF365 (zinc finger protein 365)
- ZNF473 (zinc finger protein 473)

Decreased expression (97):
RAB3A, H2AC17, UBIAD1, ZNF484, TBX19, CLSTN2, CILK1, H2AC14, PLA2G10, TMC5, JUNB, PPP1R3C, STRA6, UNC93B1, ARSB, B3GNT3, IFI35, AFF4, WDR62, ATG4A, KCNN4, ZNF324, C8ORF60, KCTD20, BIK,
SPINK4, SLC3A1, DDX6, KLF7, SULT4A1, ANKRD2, ERN2, VEGFC, C1orf105, AMT, NKX3-2, PIGZ, PAFAH1B2, ZBTB22, FOXRED2, UPP1, P2RY6, MCC, SDC3, OR12D2, CLCN5, F2R, H4C4, POM121, RAB30,
SREK1IP1, PITPNM1, TLR5, PROCR, TMCC2, WNT10B, ARC, CLUHP3, CFD, ETAA1, PLCB3, CAPG, DNMT3A, DSCAM, KAT2A, VEGFB, TCTA, CTSF, FGD6, INCENP, GATB, PPIP5K1, ZBTB25, MVP, PDPR,
CCDC121, PMCH, SPINK5, ZNF586, ZNF816, FLRT3, THBS3, ZNF273, EGFL7, CD83, MTRF1, ZKSCAN3, CD82, CYP1A1, HEY2, KLHL21, FBXO31, CAMKMT, REPS2, JHY, LRP2, GMPR
